# CRCGN011_HEPG2_24H:I05

Organism: Homo sapiens
Source: Harmonizome dataset Carcinogenome Chemical Perturbation Carcinogenicity Signatures
Set type: small molecule perturbation
Association: gene-small molecule perturbation associations by differential expression of gene following small molecule perturbation
Measurement: gene expression by L1000 assay

methapyrilene 1.3 um perturbation at 24 h in HEPG2 (Carcinogenome)

Increased expression (50):
- RPP38 (ribonuclease P/MRP subunit p38)
- BACE2 (beta-secretase 2)
- INPP4B (inositol polyphosphate-4-phosphatase type II B)
- P4HTM (prolyl 4-hydroxylase, transmembrane)
- CCL2 (C-C motif chemokine ligand 2)
- CARMIL1 (capping protein regulator and myosin 1 linker 1)
- CCDC85B (coiled-coil domain containing 85B)
- MICALL1 (MICAL like 1)
- MAP7 (microtubule associated protein 7)
- MEST (mesoderm specific transcript)
- HOXA10 (homeobox A10)
- ABHD6 (abhydrolase domain containing 6, acylglycerol lipase)
- CHEK2 (checkpoint kinase 2)
- IKBKE (inhibitor of nuclear factor kappa B kinase subunit epsilon)
- GPER1 (G protein-coupled estrogen receptor 1)
- KIN (Kin17 DNA and RNA binding protein)
- SSBP2 (single stranded DNA binding protein 2)
- GPATCH8 (G-patch domain containing 8)
- HOXA10-HOXA9 (HOXA10-HOXA9 readthrough)
- DCUN1D4 (defective in cullin neddylation 1 domain containing 4)
- JADE2 (jade family PHD finger 2)
- CRELD2 (CRELD disulfide isomerase 2)
- MMP2 (matrix metallopeptidase 2)
- F5 (coagulation factor V)
- SPTAN1 (spectrin alpha, non-erythrocytic 1)
- HPRT1 (hypoxanthine phosphoribosyltransferase 1)
- CARHSP1 (calcium regulated heat stable protein 1)
- VPS28 (VPS28 subunit of ESCRT-I)
- A1CF (APOBEC1 complementation factor)
- SEC61A2 (SEC61 translocon subunit alpha 2)
- RBX1 (ring-box 1)
- RXYLT1 (ribitol xylosyltransferase 1)
- XDH (xanthine dehydrogenase)
- TMEM165 (transmembrane protein 165)
- CTAGE8 (CTAGE family member 8)
- COIL (coilin)
- ARHGAP12 (Rho GTPase activating protein 12)
- CNTRL (centriolin)
- CASP10 (caspase 10)
- PRPSAP1 (phosphoribosyl pyrophosphate synthetase associated protein 1)
- GCHFR (GTP cyclohydrolase I feedback regulator)
- ATP5F1C (ATP synthase F1 subunit gamma)
- IKZF1 (IKAROS family zinc finger 1)
- CASP8AP2 (caspase 8 associated protein 2)
- ADGRG6 (adhesion G protein-coupled receptor G6)
- NFKBIE (NFKB inhibitor epsilon)
- VTA1 (vesicle trafficking 1)
- CRHBP (corticotropin releasing hormone binding protein)
- STAM (signal transducing adaptor molecule)
- COX7A2 (cytochrome c oxidase subunit 7A2)

Decreased expression (29):
LDHD, CCNB2, FABP5, GDF15, CDC20, HMG20B, FBXL12, ANKRD10, GRWD1, CD320, MALT1, DECR1, HMGCS1, PRPF4, LSM5, WT1, CAB39, HEATR1, ITGB1BP1, GLOD4, SMPX, PCCA, KIAA0232, MMP23B, FCER2,
ALDH4A1, PLCB3, FBXL8, FLNA
